# DTP3_NCI-H661

Organism: Homo sapiens
Source: Harmonizome dataset Tahoe Therapeutics Tahoe 100M Perturbation Atlas
Set type: drug perturbation
Association: gene-drug perturbation associations by differential expression of gene following drug perturbation
Measurement: gene expression by RNA-seq

DTP3 perturbation in NCI-H661 cell line (Tahoe Therapeutics)

Increased expression (100):
- COL11A1 (collagen type XI alpha 1 chain)
- HNRNPU (heterogeneous nuclear ribonucleoprotein U)
- HNRNPA2B1 (heterogeneous nuclear ribonucleoprotein A2/B1)
- SUPT5H (SPT5 homolog, DSIF elongation factor subunit)
- HSP90AB1 (heat shock protein 90 alpha family class B member 1)
- APP (amyloid beta precursor protein)
- TMSB4X (thymosin beta 4 X-linked)
- RERE (arginine-glutamic acid dipeptide repeats)
- ANKRD33B (ankyrin repeat domain 33B)
- SRRM2 (serine/arginine repetitive matrix 2)
- MACF1 (microtubule actin crosslinking factor 1)
- HDAC9 (histone deacetylase 9)
- ZFAND3 (zinc finger AN1-type containing 3)
- HNRNPA1 (heterogeneous nuclear ribonucleoprotein A1)
- PUM1 (pumilio RNA binding family member 1)
- RBM39 (RNA binding motif protein 39)
- NONO (non-POU domain containing octamer binding)
- KDM3A (lysine demethylase 3A)
- EEF2 (eukaryotic translation elongation factor 2)
- TENM3 (teneurin transmembrane protein 3)
- CALR (calreticulin)
- RAD21 (RAD21 cohesin complex component)
- JMJD1C (jumonji domain containing 1C)
- PRTG (protogenin)
- HNRNPR (heterogeneous nuclear ribonucleoprotein R)
- KMT2C (lysine methyltransferase 2C)
- MYH9 (myosin heavy chain 9)
- ENAH (ENAH actin regulator)
- SF3B1 (splicing factor 3b subunit 1)
- DYRK1A (dual specificity tyrosine phosphorylation regulated kinase 1A)
- STRN3 (striatin 3)
- PRRC2C (proline rich coiled-coil 2C)
- FIP1L1 (factor interacting with PAPOLA and CPSF1)
- HNRNPH1 (heterogeneous nuclear ribonucleoprotein H1)
- NOP58 (NOP58 ribonucleoprotein)
- PPP6R3 (protein phosphatase 6 regulatory subunit 3)
- NFAT5 (nuclear factor of activated T cells 5)
- NPM1 (nucleophosmin 1)
- RPL3 (ribosomal protein L3)
- SPTBN1 (spectrin beta, non-erythrocytic 1)
- ANKRD11 (ankyrin repeat domain 11)
- FNDC3B (fibronectin type III domain containing 3B)
- NCKAP1 (NCK associated protein 1)
- HSPD1 (heat shock protein family D (Hsp60) member 1)
- EIF3A (eukaryotic translation initiation factor 3 subunit A)
- HNRNPC (heterogeneous nuclear ribonucleoprotein C)
- PDGFC (platelet derived growth factor C)
- UBR5 (ubiquitin protein ligase E3 component n-recognin 5)
- ZNF608 (zinc finger protein 608)
- ZEB2 (zinc finger E-box binding homeobox 2)
- WAC (WW domain containing adaptor with coiled-coil)
- USP25 (ubiquitin specific peptidase 25)
- TRA2A (transformer 2 alpha homolog)
- YWHAE (tyrosine 3-monooxygenase/tryptophan 5-monooxygenase activation protein epsilon)
- ZNF292 (zinc finger protein 292)
- CTNNA2 (catenin alpha 2)
- RBM33 (RNA binding motif protein 33)
- PRKD1 (protein kinase D1)
- DST (dystonin)
- CDH10 (cadherin 10)
- TRIO (trio Rho guanine nucleotide exchange factor)
- TNRC6B (trinucleotide repeat containing adaptor 6B)
- DNAJC1 (DnaJ heat shock protein family (Hsp40) member C1)
- PABPC1 (poly(A) binding protein cytoplasmic 1)
- KIF5B (kinesin family member 5B)
- CLTC (clathrin heavy chain)
- SAMD4A (sterile alpha motif domain containing 4A)
- RSRC2 (arginine and serine rich coiled-coil 2)
- COL5A2 (collagen type V alpha 2 chain)
- HNRNPA3 (heterogeneous nuclear ribonucleoprotein A3)
- KMT2E (lysine methyltransferase 2E (inactive))
- MKLN1 (muskelin 1)
- YWHAQ (tyrosine 3-monooxygenase/tryptophan 5-monooxygenase activation protein theta)
- HSPA9 (heat shock protein family A (Hsp70) member 9)
- XPO1 (exportin 1)
- MATR3 (matrin 3)
- CSNK1A1 (casein kinase 1 alpha 1)
- SIK3 (SIK family kinase 3)
- AKAP9 (A-kinase anchoring protein 9)
- SET (SET nuclear proto-oncogene)
- IGF1R (insulin like growth factor 1 receptor)
- LUC7L2 (LUC7 like 2, pre-mRNA splicing factor)
- HSPA5 (heat shock protein family A (Hsp70) member 5)
- GSE1 (Gse1 coiled-coil protein)
- PPP4R1 (protein phosphatase 4 regulatory subunit 1)
- WDR43 (WD repeat domain 43)
- PHF21A (PHD finger protein 21A)
- MARCHF6 (membrane associated ring-CH-type finger 6)
- FBXO11 (F-box protein 11)
- DNAJC5 (DnaJ heat shock protein family (Hsp40) member C5)
- CPNE1 (copine 1)
- EIF4A2 (eukaryotic translation initiation factor 4A2)
- UACA (uveal autoantigen with coiled-coil domains and ankyrin repeats)
- NAP1L1 (nucleosome assembly protein 1 like 1)
- SNRNP200 (small nuclear ribonucleoprotein U5 subunit 200)
- ACSL3 (acyl-CoA synthetase long chain family member 3)
- SMG1 (SMG1 nonsense mediated mRNA decay associated PI3K related kinase)
- POLR2B (RNA polymerase II subunit B)
- SYNCRIP (synaptotagmin binding cytoplasmic RNA interacting protein)
- GLS2 (glutaminase 2)

Decreased expression (100):
IMMP2L, GAPDH, VIM, TOP2A, PCDH9, RBMS3, CADM2, CDH6, HMGA1, ENO1, GPC3, TMSB10, RPLP1, MDK, MAP4, FTL, ADGRG6, SLC44A5, HMGB1, RPS27A, HS3ST5, RPL19, IGF2BP3, RAD51B, LYST,
MT2A, SCD, ZBTB20, TRIQK, ROBO1, ARHGAP15, RPS6, ZC3HAV1, NUCKS1, ARL6IP1, LMAN1, RPL35A, RPS25, RHOBTB3, RPL23, BICD1, POTEF, SGO2, SMC4, PLEKHG4B, S100A10, RPS11, TPT1, RPL37A, NIPSNAP2,
BCAS3, WDR45B, NRXN1, DEK, MARCKS, RPS12, RPLP0, DOK6, NEBL, RPL31, PFN1, COLGALT2, RPL26, SERPINE1, ZMYM1, PROS1, B2M, ZFPM2, TAPBP, THBS1, RPL9, CD46, PPP1CC, RPS23, CCDC102B,
RPS15, COX4I1, TEX11, NPAS3, RHOA, ISG15, SPTSSA, CYB5R3, ARHGAP24, LRMDA, RPS29, ELOVL6, TMCC1, CALM2, IER3, RPL34, PFN2, SUMF2, RPS2, RPS8, RPS19, ROBO2, CFL2, CNRIP1, RPL36
